# Genes Changed In Cerebellum Of 18 Week Old Atxn 1 154Q/2Q Mice Treated With ASO Vs Vehicle GSE114674

Organism: Homo sapiens
Source: Enrichr library HDSigDB Human 2021
Set type: gene signatures collected for Huntington's disease research
Resource: https://www.hdinhd.org/

Genes (781):
GFOD1, HCLS1, GLUD2, RBM19, SPP1, PEX5L, NKAIN2, LPGAT1, RASGRP3, ZNF365, CPNE9, SYNDIG1, TSPAN17, ENDOD1, REEP2, CHAC1, TRPM2, UBE2G2, RGS4, TECR, HAPLN4, COL2A1, HS3ST2, DUSP4, TMEM59L,
EDIL3, ATF4, TMIE, KCNS3, TLNRD1, DOLPP1, WIPF1, AKR1B10, GRIA3, MDFI, PAK1, KDR, CLIC4, TMSB4X, LARP1, IL33, ERG28, MSANTD3-TMEFF1, GFAP, TSPAN13, DLGAP4, RPS6, EFHD1, ISOC1, AMPD2,
IGSF11, EIF4EBP2, SPNS2, SH3GL2, FOXK1, AIFM3, TMEM184B, B3GNT2, PTGR2, TRIOBP, BTBD10, NPAS3, MAPRE2, SLC25A23, GSTP1, LMO7, PDE7B, LITAF, TFG, CALM2, ITM2B, BCAS1, DPP3, C3AR1, NGEF,
FAM131A, MBP, MAP3K20, APLP2, SERPINA3, BAIAP2, PTCH1, LPL, MIAT, CBX6, RNF145, ASPA, ATG2B, SRGAP1, KCNQ3, CORO2B, APOD, ACSF2, CCDC80, TYROBP, LAG3, PTER, ASPG, CDH6, HTR1B,
VASP, ARHGAP32, DPYSL3, IMPA1, CA7, CASTOR1, RNF41, ZMAT4, C3, ADAMTS20, PITPNM1, SFXN5, SKOR2, SV2C, PCDHAC1, ADORA2B, LAPTM5, ARHGAP31, SLC6A11, PIK3R1, CNNM1, RGS6, PCDHGC3, DIRAS2, LIMK1,
ZSWIM5, LRRN1, MOBP, ANKRD33B, KIF17, MFAP2, FABP5, LXN, BMP2K, PLIN3, UCHL1, NFAM1, RTN1, CREG2, ZNF346, IGFBP3, TINF2, RASSF4, SCN2B, CARHSP1, C4B_2, CRYZL2P, CLDND1, SPARCL1, KCNJ9,
CD24, ATP13A4, FAM117A, WNT3, C4B, HMCN1, GRB2, SEC61A1, STAP2, SLC31A2, SPART, CLSTN3, PLEKHG5, FAM216B, ZDHHC22, GAS7, BBLN, GPRIN3, TOLLIP, LRRK2, PADI2, CSF1R, POGK, LHFPL2, ZDHHC5,
TMEM117, AGFG2, TMEM132B, AFF1, CCDC3, SLCO2B1, OPRL1, CD68, PAPSS2, SLAIN1, PPTC7, AKAP6, AIF1L, NNAT, CDON, HSPA12A, ABCC12, KCNC2, CAMK2B, SH3GLB2, PAQR6, CX3CR1, VXN, MPV17L2, MATN4,
AIF1, SESTD1, ANK2, LRP8, SLC39A12, PLCL1, CLDN11, TLR3, BLNK, OASL2P, CSF1, RND2, RAB11FIP4, MTFR1L, FADS6, TRAFD1, WHR1, PLEK, GDPD2, EFNA3, PPP3CA, SULF2, CD33, PRR18, TDO2,
GPRC5B, TEX261, NTRK2, PTPRM, GPR17, SH3TC2, LATS2, DLG3, SLC25A13, EDNRB, PM20D1, PTCH2, ZCCHC18, SPTSSB, ASAP3, ARAP2, KALRN, SEC14L5, SLC2A4, EBNA1BP2, TNFRSF1B, SHTN1, MARCHF8, ABHD6, SLC6A17,
ASIC1, CDK18, TTLL3, MFHAS1, RHOD, MPPED1, ZMAT3, EVA1A, STX1A, MCF2, GFRA1, SLC7A2, LARGE1, ACAN, GPR37, ACSL3, WIZ, SYBU, NPTXR, TF, SEZ6L, PDE1B, TMEM64, PTK2B, GPR83,
PIGS, SLC39A10, DYM, ERP29, ADGRG1, NLGN2, TSPOAP1, CTXN1, PRKAB2, GPR26, RIMS4, PMEPA1, SOX10, UBASH3B, FAM168B, PNMA2, SAMD8, CAPN10, GRAMD1B, STXBP6, CCND1, INPP1, ITGB4, CEROX1, SEPTIN3,
NRBP2, OAZ1, CNPY2, DPY19L1, SIGLEC6, CSRNP3, PRR5L, CPNE8, SASH1, JAML, MLC1, PHGDH, NOMO3, DIPK2A, NPC1, PGBD5, RBFOX1, CERS2, TRAPPC5, TRIO, MTUS2, ABAT, ECE1, PTPRC, MMD2,
PHYHD1, LGALS9, MYRF, AUTS2, CAMTA2, EFNB3, OLIG2, CHN2, KIF5C, CFAP251, MYBPC1, PCDHA13, AK7, CASP3, IRS1, THBS2, MIR124-1HG, SELENOS, CORO1A, FAM163B, CNP, SHANK1, CELA1, TRIM9, STIL,
SERPINE2, CSF3R, RGL3, TPRKB, PKP2, GPC6, RSPO3, ACTA2, PIP4K2A, ZBTB46, SYT7, TMCC3, SLC38A1, CAP2, ZNF280B, FOXK2, LGALS9B, SDC1, RNF8, DUSP10, CYTH4, TACC1, ATP6V1G2, EHD3, ANKMY2,
CALM3, CMYA5, NKAIN1, FABP5P3, EPS8, RPS6KC1, NDST4, ADGRB3, TP53BP2, ARHGDIG, PARVG, PALM2AKAP2, RAB31, ASTN2, ATP2B2, ZWINT, LGALS9C, GABRA3, GPRASP2, TMEM278, BDNF, RREB1, ABHD4, PCDHAC2, SRL,
RYR1, SLC66A2, LHPP, SOWAHB, TWSG1, LDHA, IPCEF1, S100A1, FAM131B, CACNG7, NAT8B, MFRP, CSAD, VPS26B, PDE8A, CA9, FOXQ1, SPAG5, CDH18, INPP4A, AEBP2, HOMER2, P2RY13, DOCK10, MARCHF1,
ADAMTS3, SELPLG, SDK1, CCDC107, COBLL1, SLC1A3, LHFPL3, SREBF1, XK, PDGFD, UGT8, MFSD12, CACNB2, ANO3, FCGR2C, SERPINB1, DUSP6, VWA8, CNTN3, MCC, MAL, LPCAT4, SYT2, RASGRF2, COL16A1,
RTEL1, FCGR2B, PARP1, WSB2, C1QB, NPTX1, AKR1B15, PLEKHO1, BCL11A, PXN, EVI2A, MEIS2, ARMCX5-GPRASP2, AP1S2, FA2H, SH3GL3, LCP1, PLLP, SEPTIN11, SDC2, FOXP4, PLEKHH1, ARHGAP6, FAM78B, HEXB,
ENPP6, NUMB, MAG, SYTL2, CASQ2, NOMO1, ZCCHC12, CNIH2, EPOR, RHOG, NUP93, KIF5A, EMILIN2, PGM5, WNT16, ANK1, CACNA1A, FLRT3, RAB3D, IGFBP6, ASPH, ABCC8, RARRES1, EMP2, ARHGAP24,
TUBA4A, TMEFF1, GASK1A, PLD4, AP2B1, GAB1, PITPNM3, MMP17, PCDHA10, GALNT15, ZCCHC24, LMO4, NDE1, ELOVL1, IL20RB, OLFM4, PPT2, GNAO1, ELAVL2, TLE4, ETV5, ERMN, MPRIP, CSGALNACT1, KCNA6,
AQP4, CHST3, RFLNB, RAMP1, ENPP4, CDK16, AGT, CLSTN2, SPIRE1, TSNAX, BAG5, MYL9, SELENBP1, NAT8, ADCYAP1R1, MPEG1, MTURN, ABCA1, ITPKB, SUSD4, CARNS1, USP3, ROBO2, DNAAF9, GRM5,
UNC93B1, SLC35C1, SALL1, RFTN1, DYRK3, HADHB, CMTM5, CLU, FCGR2A, EPB41L2, RIDA, GLUD1, CYTL1, CDS1, HES3, NPY, ADAMTSL4, RASD2, CYP26B1, SPTAN1, PLP1, CTHRC1, PAXBP1, ENO2, ARHGAP26,
HAPLN2, MAP2K1, PLAAT3, TREM2, SLC1A2, PCDH10, NTNG2, SLC6A5, GPR34, NDRG1, NRSN1, CERK, RASAL3, TM6SF1, ARSB, RGS20, DIPK1B, FAM107A, GNG11, COCH, STRN3, PSD, SLN, CHRM2, RASGEF1B,
CTSS, NCKAP1L, CALM1, CCDC28B, SNED1, ARHGEF28, HSPA14, NARF, FEZ2, HS3ST4, TMEM179, KCNK13, TEAD1, PRKCZ, CLEC16A, ORAI2, KIAA1217, CD28, CD84, TMEM125, FAIM2, DGKG, FLNC, SELENOP, MYH10,
PLXNB3, DGCR2, AP1AR, DPY19L3, GPR139, MACROH2A1, PCDHGA5, FAM220A, STK32C, GJB1, SEMA3A, GATM, NPSR1, LRRN2, SHISAL1, ALAD, CPNE6, INPP4B, ETNPPL, ERBIN, GRM1, PPIP5K2, SMCO3, MXRA7, RORA,
MAN2B1, IFNGR2, ARAP1, PRDX6, PIP4K2C, HVCN1, ATP8B2, MPDZ, NWD2, ANLN, C1QL3, ARID5A, HAPLN1, PLA2G7, CALB2, TRPS1, ID2, MAN2A2, RASL11B, BIRC2, AK3, IER3, CTTNBP2, RNF182, DNAH12,
FAM220BP, KLK6, HEXA, QDPR, INSC, DMD, CYP4X1, TMEM70, USP21, IFIT3, CHN1, LANCL1, PRKCI, TSPAN14, ITGAM, CACNA2D2, ITGB2, ARNT2, LHX1, RORC, LPAR1, SLC17A6, ATRNL1, APOE, RLBP1,
RASGRP1, PLEKHB1, CHRNB2, SORL1, KSR2, FEM1C, ARHGAP20, SLC38A3, OLIG1, TRIM36, C4A, KIF3C, MAMDC2, RASGRP2, DOCK8, SLC26A2, CST3, ERBB4, THY1, EPHB1, MOG, SNURF, TMBIM1, ADAM23, EIF4G1,
GNAQ, CEP104, C1QC, NEDD8, WASL, GAL3ST3, VTN, TNFAIP6, SNRPN, ANKRD34A, PCSK1, PACS2, ARHGEF19, LIX1, COL7A1, LZTS1, TMEM123, CD38, BASP1, SUCLG2, SLIT1, PHKG1, TMEM229A, PHTF2, ZSWIM6,
TMEM63A, KCNC3, CD63, PSAT1, ATP2A2, TMEM109, ITM2C, C1QTNF5, P4HA2, GLG1, SLC25A18, CPM, TNPO2, TMEM164, JAM3, ECM2, GAL3ST1, RRAGD, IPO5, DENND2B, ECEL1, ZNF217, CYFIP2, PDLIM2, ANTXR1,
LRCH1, INPP5D, NOMO2, ZNRF1, GJA1, GAS1

Study: GSE114674
